Set: FUS
Species: Homo sapiens
Database: Enrichr library LINCS L1000 CRISPR KO Consensus Sigs
Set type: genes differentially expressed after knockdown, knockout, mutation or overexpression of the named gene
Resource: https://maayanlab.cloud/sigcom-lincs/#/Download

Up-regulated or higher (249):
ABCB6, ABHD3, ACADVL, ACKR1, ADH1B, ADIPOQ, AEBP1, AK1, AKAP8L, AKR1C2, ALAS1, ALCAM, AMIGO2, ANK2, AP5Z1, APBA2, APH1A, APOB, APOH, APOL2, ARHGEF10L, ASNS, ATF3, ATF4, ATP1A2,
BAG2, BAX, BEX1, BLNK, C4BPA, C7, CADM1, CCN3, CCN5, CCNL2, CCT5, CD302, CD69, CDA, CDC37, CDK11A, CEACAM1, CEBPB, CENPE, CFD, CHAC1, CHERP, CHRDL1, CLTB, COL14A1,
COMP, COQ8A, CRCT1, CRK, CRYAB, CSDE1, CTSF, CTSZ, CXCL10, DCN, DDX42, DEFB1, DEPP1, DHRS2, DHRS3, DLST, DPYSL3, DSP, DST, EEF1A2, EFEMP1, EGR1, EIF1AY, EIF5A, EIF5B,
ELANE, ELAVL4, ELN, EMP1, EPS8L2, EREG, ETS1, FABP4, FBLN1, FHOD3, FILIP1L, FLG, FLNA, FOS, FOXD1, FOXO1, FRS2, FTH1, G0S2, GAB2, GEM, GOLGA8A, GPX3, GRK5, GRN,
GZMK, HERPUD1, HGD, HMGCS1, HNRNPH1, HOPX, HOXB6, HPGD, HSPA1A, HSPA5, HSPA9, ID1, ID2, IFI44, IFI44L, IFIT3, IGFBP6, IL13RA2, IMPA1, IRAK1, ISG15, ISG20, ITSN2, JAG1, JMJD6,
KDM5D, KLF10, KLF2, KLF6, KLF7, KRT14, KRT16, KRT19, LAMA2, LAMB3, LGALS3BP, LMO3, LPIN1, LTB, MALL, MAOA, MAOB, MAPK1IP1L, MAPRE2, ME2, MEIS2, MFAP4, MFNG, MMP2, MOXD1,
MSX1, MT1M, MX1, MYL2, NCAM1, NDRG1, NELL2, NOSIP, NRIP3, NUSAP1, NXF1, OSR2, P2RY14, PAX6, PDE4DIP, PEG10, PEG3, PILRB, PIM1, PLEKHJ1, PLEKHM1, PLN, PNKP, PPARG, PPL,
PPP1R15A, PRAME, PRELP, PTBP1, PTGIS, RASA4, RB1CC1, RBM39, RBMS1, RBP4, RGCC, RHOB, RHOD, RNF125, RPS4Y1, RTN1, S100A10, S100A2, SAMD9, SC5D, SCG2, SEC24C, SEMA3C, SERPINB2, SERPINB7,
SERPIND1, SERPING1, SFTPB, SH3BGRL3, SHOX2, SLC2A5, SLC38A2, SLC7A1, SLCO2B1, SLCO4A1, SNRNP70, SNX10, SNX7, SORBS1, SP140L, SPEN, SPINK1, SQLE, SRC, SRPX, SRRT, SRSF5, SRSF6, STIP1, STMN2,
SULT1C2, TCP1, TENT5A, TGFBR3, TIMP2, TIMP3, TLE4, TNXB, TPD52L2, TPSAB1, TRIB3, TRIM22, TTR, TUBA4A, TUT7, UBAP2, UBE2B, VSIG4, VWF, YTHDC2, ZBTB16, ZNF394, ZNF432, ZSWIM8

Down-regulated or lower (248):
ABCC4 ABHD6 ACP5 ADAM10 ADD3 AGR2 AKR7A2 AKT1 ALDH6A1 ANO10 ANXA2 ANXA6 APOO ARL3 ARL6IP5 ASXL2 ATMIN ATP2C2 ATP5MC1 AXIN1 BAMBI BASP1 BBOX1 BCL11A BDH1
BDH2 BPHL BPIFA1 CA12 CALML4 CALR CAPN6 CBX5 CCNF CD9 CDH17 CDK14 CDKN1B CEACAM5 CETN2 CFDP1 CHL1 CLCA1 CLDN3 CMC2 CNIH1 COBL COG2 COLEC12 CXCL1
CXCL14 CXCL6 CXCR4 CYBRD1 CYP1B1 DACH1 DCTPP1 DCXR DDX10 DERA DIXDC1 DNAJC12 DNASE1L3 ECI1 EFNA4 EFNB2 ELOB EPCAM EPHB2 ERLIN2 EXT1 FCGBP FGGY FJX1 FKBP14
FOXF1 FXYD3 GALC GALNT3 GALNT6 GALNT7 GATM GLCE GLIPR1 GPD1L GPR137B GPR37 GRAMD1C GRB7 GREM1 GUCY1B1 HACD1 HILPDA HMGCS2 HSD17B8 HSPA2 IFT27 IGFBP4 IKBKE IMPA2
IRF6 JAM3 KAZN KCNJ2 KNOP1 KRCC1 KRT20 L1TD1 LAMC1 LDB2 LGALS1 LGALS3 LOXL2 LPAR2 LXN LYPD1 LYRM4 MAGEA12 MAGEA3 MAGEA6 MAGED2 MAN1C1 MANSC1 MAP7 METTL9
MID1 MLF1 MMP1 MMP12 MRPS33 MRTFB MSLN MSMB MUC2 MUC4 MYB MYCL MYLIP NME3 NME4 NNMT NSL1 NTS NXT1 OLFM4 OPN3 ORAI3 OSBPL10 OXTR P4HA1
PBX1 PCCA PCGF2 PCK1 PCYOX1L PDGFA PDZK1 PDZK1IP1 PHACTR2 PIGK PIP PITPNC1 PKP2 PLAC8 PLAT PLK1 PLSCR4 POSTN PPM1H PTEN PTPRD PTX3 PUDP PXMP2 PYCARD
QPRT RAB4A RARRES1 RCAN1 RPA3 RPL39L RXYLT1 S100P SATB2 SCARB2 SCPEP1 SELENBP1 SELENOT SEMA5A SEPHS1 SERPINA1 SERPINB6 SERPINE2 SIDT2 SLC1A1 SLC25A13 SLC25A37 SLC27A2 SLC2A10 SLC2A3
SLC2A4RG SLC39A8 SLC44A4 SLC4A4 SMAD6 SPINK4 SPINT2 SRGN SSR1 ST6GALNAC5 STEAP1 TADA3 TCIM TDP1 TFF1 TFF3 TGIF1 THAP11 THBS1 THY1 TIMM17B TIMM9 TMEM14B TMEM158 TMEM231
TMEM38B TMT1A TOX3 TPBG TSEN2 TSNAX TSPAN1 TSPAN12 TSPAN6 TUBB6 UGT2B15 UGT2B17 UQCRC2 UTP14A VEGFA VIM VOPP1 WWOX XK XPNPEP1 ZBTB18 ZBTB38 ZNF32
